# CPC003 VCAP 6H-ethisterone-10.0

Organism: Homo sapiens
Source: Enrichr library LINCS L1000 Chem Pert
Set type: genes differentially expressed after treatment with a drug or compound
Resource: https://clue.io/

Up-regulated or higher (20):
AAGAB, ADCY9, BTD, CCDC144A, CEBPZ, CILP, CST6, IPO9, ITIH4, JPT2, LMO4, LSM14A, MARS1, NPRL3, NRXN2, PLS1, RASGRF1, TBC1D1, TIPARP, TRAPPC6A

Down-regulated or lower (16):
ARTN, AURKA, POU5F1P4, CPOX, BBS7, AKT1, STXBP1, C6orf62, BABAM2, ZNF148, SPTAN1, LPGAT1, ELAVL2, ENC1, ARL4A, PTPRF
